Gene set: L1CAM
Species: Homo sapiens
Database: Harmonizome dataset CM4AI KOLF21J CRISPRi Gene Perturbation Atlas
Description: L1 cell adhesion molecule. The protein encoded by this gene is an axonal glycoprotein belonging to the immunoglobulin supergene family. The ectodomain, consisting of several immunoglobulin-like domains and fibronectin-like repeats (type III), is linked via a single transmembrane sequence to a conserved cytoplasmic domain. This cell adhesion molecule plays an important role in nervous system development, including neuronal migration and differentiation. Mutations in the gene cause X-linked neurological syndromes known as CRASH (corpus callosum hypoplasia, retardation, aphasia, spastic paraplegia and hydrocephalus). Alternative splicing of this gene results in multiple transcript variants, some of which include an alternate exon that is considered to be specific to neurons. [provided by RefSeq, May 2013] (NCBI Entrez Gene Database, 3897)
Set type: gene perturbation
Association: gene-gene perturbation associations by differential expression of gene A following perturbation of gene B
Measurement: gene expression by RNA-seq

Increased expression (188):
FRMPD1, OSTN, ASIC4, BOLA2, SAMD15, CAPN8, PLD4, COPZ2, CSN2, SMIM9, MS4A15, TRPV5, GCKR, NRSN1, DSPP, KRTAP13-4, TTR, GREM1, SSX1, OR52E5, KRT40, ABCA8, C5orf46, NEUROD2, SLC6A7,
CD22, GATA1, GATA3, C16orf89, SPRR1B, CCR3, CD160, PRICKLE4, XAF1, WDR38, SLC26A1, RAB44, ATP13A4, ELAVL4, SOX1, GJA3, GJA9, TPBGL, RAX, FOXA2, CCDC17, LOC124906892, MIA, MUSK, RSPO3,
LRG1, TLR7, OLIG2, GJB4, SH2D7, SLPI, MAL, RIMBP2, FAM153A, ADRA1B, BCL2A1, SPATA31H1, OR2I1, ADAMTSL4-AS2, GREP1, PKDREJ, ROPN1L, DUOX2, GLOD5, CRYBB2, AKAIN1, EZHIP, KLHL1, SMIM31, MUC13,
VWA7, ART1, OR52N5, OR9H1, TTC22, CCDC70, TRIM7, TMPPE, SIGLEC11, CIMIP2B, HLA-DQA1, UTS2B, DRC5, HELT, UBQLNL, TUBB8B, CERKL, TRPC7, SLITRK1, FGF17, LRRC74A, LRRC74B, LAMP3, FYB1, SULT1C3,
ZBED6, PROZ, FOXC2, THEM5, ACSM4, C4BPA, DNAAF6, PCARE, HAMP, ACOX2, FBXO39, PLPP4, GMCL2, OR9Q1, SLFN12L, HTD2, PLA2G4E, TXNDC12, ERVH48-1, F8A1, KCND3, IMPA1, TXN, CSGALNACT2, ZNF548,
ALX3, MED7, TCN2, WDR76, PCDHGA4, AXDND1, DFFA, FAM241A, TMEM229B, TNRC6B, CKS2, SLIT1, CTRL, FGF2, TEX9, TGFB1I1, FOSL2, PLXDC2, MTHFD2, ZNF44, RPS28, REEP1, ADAM7, AMBP, TTLL13,
SDSL, PLVAP, DPRX, EYA2, PLEKHH3, DCAF12, CYB5R5, CCDC196, ANO1, TNN, PAIP2, RPL14, DOK5, WDTC1, MORC4, KYNU, MORN3, RTCB, PPL, PIPOX, SLC13A4, TEAD1, ZFP69B, KANSL2, TDG,
FBXL12, IFT88, EYA1, KCTD21, PRSS27, TMEM267, DDX18, HDAC7, SNAP25, ABCA12, SEC13, H2AC6, COX7C

Decreased expression (106):
- BTNL8 (butyrophilin like 8)
- CFAP100 (cilia and flagella associated protein 100)
- GGT1 (gamma-glutamyltransferase 1)
- ZNF843 (zinc finger protein 843)
- GABRQ (gamma-aminobutyric acid type A receptor subunit theta)
- TMPRSS11D (transmembrane serine protease 11D)
- AFAP1L1 (actin filament associated protein 1 like 1)
- DYRK1B (dual specificity tyrosine phosphorylation regulated kinase 1B)
- TMEM150C (transmembrane protein 150C)
- SCN1B (sodium voltage-gated channel beta subunit 1)
- ZPBP (zona pellucida binding protein)
- EAF2 (ELL associated factor 2)
- H2AZ1 (H2A.Z variant histone 1)
- MANSC1 (MANSC domain containing 1)
- BHLHA9 (basic helix-loop-helix family member a9)
- CLCN1 (chloride voltage-gated channel 1)
- ASGR2 (asialoglycoprotein receptor 2)
- PNLDC1 (PARN like ribonuclease domain containing exonuclease 1)
- CLCF1 (cardiotrophin like cytokine factor 1)
- HIGD1C (HIG1 hypoxia inducible domain family member 1C)
- PRG2 (proteoglycan 2, pro eosinophil major basic protein)
- SNTN (sentan, cilia apical structure protein)
- ABCA13 (ATP binding cassette subfamily A member 13)
- CPLANE2 (ciliogenesis and planar polarity effector complex subunit 2)
- GYPE (glycophorin E (MNS blood group))
- TMEM100 (transmembrane protein 100)
- MSX2 (msh homeobox 2)
- SEMA3G (semaphorin 3G)
- PIWIL3 (piwi like RNA-mediated gene silencing 3)
- IRF4 (interferon regulatory factor 4)
- PCDHB11 (protocadherin beta 11)
- ITGAD (integrin subunit alpha D)
- TSPAN1 (tetraspanin 1)
- ACER1 (alkaline ceramidase 1)
- OR52A5 (olfactory receptor family 52 subfamily A member 5)
- NME2 (NME/NM23 nucleoside diphosphate kinase 2)
- FPR1 (formyl peptide receptor 1)
- FNDC8 (fibronectin type III domain containing 8)
- TRADD (TNFRSF1A associated via death domain)
- EFCAB6 (EF-hand calcium binding domain 6)
- POF1B (POF1B actin binding protein)
- F10 (coagulation factor X)
- TTC16 (tetratricopeptide repeat domain 16)
- CHRNA6 (cholinergic receptor nicotinic alpha 6 subunit)
- AKR7A3 (aldo-keto reductase family 7 member A3)
- ESPNL (espin like)
- MSMP (microseminoprotein, prostate associated)
- TTLL3 (tubulin tyrosine ligase like 3)
- FILIP1 (filamin A interacting protein 1)
- AIM2 (absent in melanoma 2)
- LGMN (legumain)
- RALGAPA2 (Ral GTPase activating protein catalytic subunit alpha 2)
- ABCC8 (ATP binding cassette subfamily C member 8)
- E2F7 (E2F transcription factor 7)
- RFXANK (regulatory factor X associated ankyrin containing protein)
- NPIPB15 (nuclear pore complex interacting protein family member B15)
- DNAJC28 (DnaJ heat shock protein family (Hsp40) member C28)
- DDX19B (DEAD-box helicase 19B)
- TADA1 (transcriptional adaptor 1)
- SOWAHC (sosondowah ankyrin repeat domain family member C)
- HIF1A (hypoxia inducible factor 1 subunit alpha)
- CDC42EP4 (CDC42 effector protein 4)
- NFE2L3 (NFE2 like bZIP transcription factor 3)
- CACNA1F (calcium voltage-gated channel subunit alpha1 F)
- SLC4A9 (solute carrier family 4 member 9)
- CD177 (CD177 molecule)
- NTNG2 (netrin G2)
- DXO (decapping exoribonuclease)
- TAF9 (TATA-box binding protein associated factor 9)
- COLGALT1 (collagen beta(1-O)galactosyltransferase 1)
- TUBGCP4 (tubulin gamma complex component 4)
- CCDC157 (coiled-coil domain containing 157)
- MKRN1 (makorin ring finger protein 1)
- APH1A (aph-1A gamma-secretase subunit)
- YME1L1 (YME1 like 1 ATPase)
- ACOT1 (acyl-CoA thioesterase 1)
- CLEC4C (C-type lectin domain family 4 member C)
- RDH16 (retinol dehydrogenase 16)
- SMARCE1 (SWI/SNF related BAF chromatin remodeling complex subunit E1)
- ZNF836 (zinc finger protein 836)
- BGN (biglycan)
- TSPAN16 (tetraspanin 16)
- LHFPL5 (LHFPL tetraspan subfamily member 5)
- INPP5E (inositol polyphosphate-5-phosphatase E)
- TSLIG3A (tRNA splicing ligase complex subunit 3A)
- LINGO3 (leucine rich repeat and Ig domain containing 3)
- SMAD1 (SMAD family member 1)
- ABCF3 (ATP binding cassette subfamily F member 3)
- RABEPK (Rab9 effector protein with kelch motifs)
- MTCP1 (mature T cell proliferation 1)
- CDCA2 (cell division cycle associated 2)
- YIPF6 (Yip1 domain family member 6)
- MTR (5-methyltetrahydrofolate-homocysteine methyltransferase)
- SSRP1 (structure specific recognition protein 1)
- ODR4 (odr-4 GPCR localization factor homolog)
- RBM41 (RNA binding motif protein 41)
- PFAS (phosphoribosylformylglycinamidine synthase)
- TNFRSF8 (TNF receptor superfamily member 8)
- DEPDC1 (DEP domain containing 1)
- CHN1 (chimerin 1)
- ANKRD17 (ankyrin repeat domain 17)
- SNRPN (small nuclear ribonucleoprotein polypeptide N)
- RPL39L (ribosomal protein L39 like)
- DES (desmin)
- FKBP1B (FKBP prolyl isomerase 1B)
- TAB2 (TGF-beta activated kinase 1 (MAP3K7) binding protein 2)
